Organism: Homo sapiens
Source: Harmonizome dataset LINCS L1000 CMAP Chemical Perturbation Consensus Signatures
Set type: small molecule perturbation
Association: gene-small molecule associations by differential expression of gene following small molecule perturbation
Measurement: gene expression by L1000 assay

Increased expression (2):
- DNMT1 (DNA methyltransferase 1)
- ATP2C2 (ATPase secretory pathway Ca2+ transporting 2)

Decreased expression (54):
- RPS6 (ribosomal protein S6)
- RPL22 (ribosomal protein L22)
- RPL4 (ribosomal protein L4)
- RPL6 (ribosomal protein L6)
- RPL24 (ribosomal protein L24)
- RPS16 (ribosomal protein S16)
- RPL3 (ribosomal protein L3)
- RPL21 (ribosomal protein L21)
- RPL35A (ribosomal protein L35a)
- RPL18 (ribosomal protein L18)
- RPL17 (ribosomal protein L17)
- NACA (nascent polypeptide associated complex subunit alpha)
- RPL5 (ribosomal protein L5)
- RPL11 (ribosomal protein L11)
- RPL28 (ribosomal protein L28)
- RPL8 (ribosomal protein L8)
- RPS7 (ribosomal protein S7)
- RPS8 (ribosomal protein S8)
- RPL13A (ribosomal protein L13a)
- PSMD2 (proteasome 26S subunit ubiquitin receptor, non-ATPase 2)
- RPS29 (ribosomal protein S29)
- EEF1A1 (eukaryotic translation elongation factor 1 alpha 1)
- RPS19 (ribosomal protein S19)
- RPL38 (ribosomal protein L38)
- RPS3 (ribosomal protein S3)
- TPT1 (tumor protein, translationally-controlled 1)
- RPSA (ribosomal protein SA)
- RPS2 (ribosomal protein S2)
- RPL10A (ribosomal protein L10a)
- RPL13 (ribosomal protein L13)
- RPL29 (ribosomal protein L29)
- RPS14 (ribosomal protein S14)
- RPL30 (ribosomal protein L30)
- RPS3A (ribosomal protein S3A)
- RPL15 (ribosomal protein L15)
- SLC22A2 (solute carrier family 22 member 2)
- RPL12 (ribosomal protein L12)
- EEF1B2 (eukaryotic translation elongation factor 1 beta 2)
- RPS27 (ribosomal protein S27)
- KANSL1L (KAT8 regulatory NSL complex subunit 1 like)
- RPS13 (ribosomal protein S13)
- RPS25 (ribosomal protein S25)
- RPL7A (ribosomal protein L7a)
- RPL27 (ribosomal protein L27)
- RPL14 (ribosomal protein L14)
- EML1 (EMAP like 1)
- FXR1 (FMR1 autosomal homolog 1)
- RPS10 (ribosomal protein S10)
- RPL37 (ribosomal protein L37)
- RPS27A (ribosomal protein S27a)
- KL (klotho)
- RPS21 (ribosomal protein S21)
- TBL1XR1 (TBL1X/Y related 1)
- UBA52 (ubiquitin A-52 residue ribosomal protein fusion product 1)

Set: BRD-K09416407
